Organism: Mus musculus
Source: Enrichr library RummaGEO DrugPerturbations 2025
Set type: genes differentially expressed after treatment with a drug or compound
Resource: https://rummageo.com/

Up-regulated or higher (162):
Cdv3, Ttc17, Mtm1, Cfap97, Clint1, Evi5, Krt19, Magi3, Itpr3, Cd72, Zfp91, Tenm3, Nampt, Phf20, Top1, Pfkfb4, Ino80d, Ppp2ca, Actn1, Rack1, Pdpk1, Noc2l, Rufy3, Chd4, Upf1,
Ankrd55, Klhl28, Foxk2, Parp11, Ext1, Slc38a6, Nvl, Mboat4, Fam8a1, Slc25a42, Brca1, Mettl25b, Otx1, Zfp354a, Gxylt1, Gadd45a, Ap4e1, Igsf3, Sptbn1, Trappc8, Ino80b, Gns, IFI27L2, Chd1, Tmem191,
Sash1, Chrnb2, Nr2f1, Bace2, Edem3, Fbxw8, Rplp1, Usp1, Cdk8, Smarcd1, Tra2a, Lgals3bp, Ptbp3, Jmjd6, Cbln3, Dpep2, Aarsd1, Ndrg1, Zfp638, Rad9b, Aurkb, P4ha2, Usp27x, Mme, Afap1,
Nol10, Wwc2, Hipk3, Rad17, Usp28, Syngr1, Ttc14, Taf6, Ero1a, Nt5e, Dbf4, Creld1, Plekhg2, Leng9, Rgs12, Mast3, Bnc2, Rbm15, Brms1, Akap9, Pmepa1, Smarcc1, Tasor2, Mmp14, Smurf2,
Cracr2b, Trpt1, Sos1, Rexo1, Ppargc1a, Clec1a, Samd9l, Bms1, Fam117b, Arhgap21, Gapdh, Man2a1, Acap3, Septin11, Chtf18, Mysm1, Fbxo4, Sgip1, Hspa4, Ttll3, Rpl12, Mpdz, Chm, Cbx4, Spred1,
Spty2d1, Parpbp, Arid5b, Zmat3, Garem1, Xaf1, B4gat1, Ccdc171, Gin1, Hnrnpab, Hsp90ab1, Lig3, Frmd5, ZNF248, Ang, Slc11a2, Peli3, Fstl3, Smim43, Dtna, Pnisr, Tpr, Mthfd2, Dcdc2b, Serpine1,
Suv39h2, Grem1, Clcn5, Fam135b, Ube3a, Cmtm7, Cenpn, Ctr9, Ptpn23, Epb41l4a, Dhcr24, Gon4l

Down-regulated or lower (110):
- 4933427D14Rik (RIKEN cDNA 4933427D14 gene)
- Acta2 (actin alpha 2, smooth muscle, aorta)
- Actb (actin, beta)
- Aif1l (allograft inflammatory factor 1-like)
- Ankrd33b (ankyrin repeat domain 33B)
- Atp5if1 (ATP synthase inhibitory factor subunit 1)
- Calm2 (calmodulin 2)
- Casp3 (caspase 3)
- Ccdc9b (coiled-coil domain containing 9B)
- Cfap119 (cilia and flagella associated protein 119)
- Cfap298 (cilia and flagella associate protien 298)
- Cib1 (calcium and integrin binding 1)
- Cirsr (corepressor of RBPJ and splicing regulator)
- Clmp (CXADR-like membrane protein)
- Cntrl (centriolin)
- Col1a2 (collagen, type I, alpha 2)
- Coq3 (coenzyme Q3 methyltransferase)
- Cpped1 (calcineurin-like phosphoesterase domain containing 1)
- Cspg5 (chondroitin sulfate proteoglycan 5)
- Ctxnd1 (cortexin domain containing 1)
- Ears2 (glutamyl-tRNA synthetase 2, mitochondrial)
- Eci1 (enoyl-Coenzyme A delta isomerase 1)
- Fam32a (family with sequence similarity 32, member A)
- Fth1 (ferritin heavy polypeptide 1)
- FTL
- Get4 (golgi to ER traffic protein 4)
- Gpatch2l (G patch domain containing 2 like)
- Gpx1 (glutathione peroxidase 1)
- Grip2 (glutamate receptor interacting protein 2)
- Gstt1 (glutathione S-transferase, theta 1)
- Gtf3c5 (general transcription factor IIIC, polypeptide 5)
- H3-3B
- Hccs (holocytochrome c synthetase)
- Hint3 (histidine triad nucleotide binding protein 3)
- Ikzf4 (IKAROS family zinc finger 4)
- Il11ra1 (interleukin 11 receptor subunit alpha 1)
- Il18 (interleukin 18)
- Inka1 (inka box actin regulator 1)
- Ldlrad3 (low density lipoprotein receptor class A domain containing 3)
- Lgals1 (lectin, galactose binding, soluble 1)
- Lmo7 (LIM domain only 7)
- Lyst (lysosomal trafficking regulator)
- Mad2l2 (MAD2 mitotic arrest deficient-like 2)
- Map1lc3b (microtubule-associated protein 1 light chain 3 beta)
- Mapkapk3 (mitogen-activated protein kinase-activated protein kinase 3)
- Mcrip1 (MAPK regulated corepressor interacting protein 1)
- Mical2 (microtubule associated monooxygenase, calponin and LIM domain containing 2)
- Mknk1 (MAP kinase-interacting serine/threonine kinase 1)
- Mob3c (MOB kinase activator 3C)
- Mrpl58 (mitochondrial ribosomal protein L58)
- Mtmr4 (myotubularin related protein 4)
- Mxd4 (Max dimerization protein 4)
- Myadm (myeloid-associated differentiation marker)
- Myl4 (myosin, light polypeptide 4)
- Myl6 (myosin, light polypeptide 6, alkali, smooth muscle and non-muscle)
- Nadsyn1 (NAD synthetase 1)
- Ndufb4 (NADH:ubiquinone oxidoreductase subunit B4)
- Ndufs2 (NADH:ubiquinone oxidoreductase core subunit S2)
- Nek9 (NIMA (never in mitosis gene a)-related expressed kinase 9)
- Nr1h3 (nuclear receptor subfamily 1, group H, member 3)
- Pbxip1 (pre B cell leukemia transcription factor interacting protein 1)
- Pcolce (procollagen C-endopeptidase enhancer protein)
- Pet100 (PET100 homolog)
- Pfdn5 (prefoldin 5)
- Pgam2 (phosphoglycerate mutase 2)
- Plekha1 (pleckstrin homology domain containing A1)
- Pms1 (PMS1 homolog 1, mismatch repair system component)
- Poglut3 (protein O-glucosyltransferase 3)
- Ppdpf (pancreatic progenitor cell differentiation and proliferation factor)
- Ppp1ca (protein phosphatase 1 catalytic subunit alpha)
- Ppp2r5d (protein phosphatase 2, regulatory subunit B', delta)
- Rbak (RB-associated KRAB zinc finger)
- Rgs10 (regulator of G-protein signalling 10)
- Rhbdd2 (rhomboid domain containing 2)
- Rpl13 (ribosomal protein L13)
- Rpl18a (ribosomal protein L18A)
- Rpl3 (ribosomal protein L3)
- Rpl30 (ribosomal protein L30)
- Rpl4 (ribosomal protein L4)
- Rplp0 (ribosomal protein lateral stalk subunit P0)
- Rps19 (ribosomal protein S19)
- Rps19bp1 (ribosomal protein S19 binding protein 1)
- Rps4x (ribosomal protein S4, X-linked)
- Rps5 (ribosomal protein S5)
- Samd11 (sterile alpha motif domain containing 11)
- Sbsn (suprabasin)
- Scand1 (SCAN domain-containing 1)
- Septin7 (septin 7)
- Sft2d3 (SFT2 domain containing 3)
- Shcbp1 (Shc SH2-domain binding protein 1)
- Skp1 (S-phase kinase-associated protein 1)
- Slamf1 (signaling lymphocytic activation molecule family member 1)
- Slc25a25 (solute carrier family 25 (mitochondrial carrier, phosphate carrier), member 25)
- Slc35d2 (solute carrier family 35, member D2)
- Smim1 (small integral membrane protein 1)
- Spsb3 (splA/ryanodine receptor domain and SOCS box containing 3)
- Stard10 (StAR related lipid transfer domain containing 10)
- Sugct (succinyl-CoA glutarate-CoA transferase)
- Syn3 (synapsin III)
- Tbc1d13 (TBC1 domain family, member 13)
- Tceanc (transcription elongation factor A (SII) N-terminal and central domain containing)
- Tdp2 (tyrosyl-DNA phosphodiesterase 2)
- Tmeff2 (transmembrane protein with EGF-like and two follistatin-like domains 2)
- Ubxn11 (UBX domain protein 11)
- Vav2 (vav guanine nucleotide exchange factor 2)
- Yif1a (Yip1 interacting factor homolog A (S. cerevisiae))
- Zbed4 (zinc finger, BED type containing 4)
- Zbtb41 (zinc finger and BTB domain containing 41)
- Zbtb43 (zinc finger and BTB domain containing 43)
- Zbtb8a (zinc finger and BTB domain containing 8a)

Gene list: GSE86021 1 V 2 CRENOLANIB MOUSE
Study: GSE86021
